# CPC006 MCF7 6H-retinoic acid-40.0

Organism: Homo sapiens
Source: Enrichr library LINCS L1000 Chem Pert
Set type: genes differentially expressed after treatment with a drug or compound
Resource: https://clue.io/

Up-regulated or higher (58):
ABAT ABCA1 ABHD2 AGL AKR7A3 ALDOB ALG12 APBB2 APEH ARHGAP19 ASMTL ASPN ATP6V1E1 ATXN1 B3GALT1 BHLHE40 BLOC1S1 BNC2 CD47 CUL9 CYLD DDX31 DICER1 DTL EPS8
ERGIC3 ESR1 GOLGA2 GUF1 HSP90B1 HSPA13 IL16 INTS3 ITGB5 KANSL1L KAT7 KCNK7 KCNQ1 KHDRBS3 LHCGR LIMCH1 MISP MYO1F NRXN2 PLCE1 PRL PRR5 PRY PTK2B RPAP1
SMNDC1 SNHG20 SPICE1 SYNGR3 TBC1D1 TP53BP1 TRIM13 USP14

Down-regulated or lower (21):
AKR1C1, CPSF7, CAPN9, BDH2, DPY19L2P2, ESRRA, COL4A3, DENR, DNPH1, ACKR4, BCAT1, NOSIP, NALF2, BPESC1, BRD3, CAV1, CDX4, BEX4, KNOP1, CHL1, CGREF1
